Organism: Homo sapiens
Source: Harmonizome dataset Carcinogenome Chemical Perturbation Carcinogenicity Signatures
Set type: small molecule perturbation
Association: gene-small molecule perturbation associations by differential expression of gene following small molecule perturbation
Measurement: gene expression by L1000 assay

Increased expression (10):
CXCR4, ADO, KLHL21, EAPP, VCPKMT, NRBF2, RFC5, SPTSSA, CDC45, SLC25A14

Decreased expression (11):
PIK3C2B, BASP1, CD81, S100A4, MVP, CDC20, COG2, HEATR1, STXBP2, RAB26, TENT4A

Gene set: CRCGN015_MCF10A.WT.HP_24H:M12
methylhydrazine sulfate 11.2 um perturbation at 24 h in MCF10A.WT.HP (Carcinogenome)
